Gene list: CPC013 HA1E 6H-s1040-10.0
Species: Homo sapiens
Database: Enrichr library LINCS L1000 Chem Pert
Set type: genes differentially expressed after treatment with a drug or compound
Resource: https://clue.io/

Up-regulated or higher (70):
- ACAA2 (acetyl-CoA acyltransferase 2)
- ACOT9 (acyl-CoA thioesterase 9)
- ADAMTS8 (ADAM metallopeptidase with thrombospondin type 1 motif 8)
- AHCYL2 (adenosylhomocysteinase like 2)
- ALDOB (aldolase, fructose-bisphosphate B)
- APIP (APAF1 interacting protein)
- AR (androgen receptor)
- ARID1A (AT-rich interaction domain 1A)
- ATN1 (atrophin 1)
- ATP6V0E1 (ATPase H+ transporting V0 subunit e1)
- AURKA (aurora kinase A)
- BAIAP2 (BAR/IMD domain containing adaptor protein 2)
- BBIP1 (BBSome interacting protein 1)
- C2CD2L (C2CD2 like)
- CAMK2B (calcium/calmodulin dependent protein kinase II beta)
- CAPN3 (calpain 3)
- CCDC144A (coiled-coil domain containing 144A)
- CDK1 (cyclin dependent kinase 1)
- COCH (cochlin)
- COPZ2 (coat protein complex I subunit zeta 2)
- CTNNA1 (catenin alpha 1)
- CYP2R1 (cytochrome P450 family 2 subfamily R member 1)
- DAPK1 (death associated protein kinase 1)
- DIMT1 (DIM1 rRNA methyltransferase and ribosome maturation factor)
- DPF2 (double PHD fingers 2)
- EBP (EBP cholestenol delta-isomerase)
- EFCAB11 (EF-hand calcium binding domain 11)
- EPAS1 (endothelial PAS domain protein 1)
- ETF1 (eukaryotic translation termination factor 1)
- FERMT2 (FERM domain containing kindlin 2)
- FKBP3 (FKBP prolyl isomerase 3)
- FZR1 (fizzy and cell division cycle 20 related 1)
- GABBR2 (gamma-aminobutyric acid type B receptor subunit 2)
- GALNT3 (polypeptide N-acetylgalactosaminyltransferase 3)
- GOLGA1 (golgin A1)
- GOLGA2 (golgin A2)
- GPER1 (G protein-coupled estrogen receptor 1)
- GRWD1 (glutamate rich WD repeat containing 1)
- GSTZ1 (glutathione S-transferase zeta 1)
- HAB1
- HNRNPA3 (heterogeneous nuclear ribonucleoprotein A3)
- HTR3A (5-hydroxytryptamine receptor 3A)
- IDH2 (isocitrate dehydrogenase (NADP(+)) 2)
- ITGBL1 (integrin subunit beta like 1)
- JUN (Jun proto-oncogene, AP-1 transcription factor subunit)
- KLHL20 (kelch like family member 20)
- LDHC (lactate dehydrogenase C)
- LGR5 (leucine rich repeat containing G protein-coupled receptor 5)
- LMF2 (lipase maturation factor 2)
- LTBP4 (latent transforming growth factor beta binding protein 4)
- MCOLN1 (mucolipin TRP cation channel 1)
- MELK (maternal embryonic leucine zipper kinase)
- NPM1 (nucleophosmin 1)
- NR0B1 (nuclear receptor subfamily 0 group B member 1)
- NR0B2 (nuclear receptor subfamily 0 group B member 2)
- NRG1 (neuregulin 1)
- NUBP2 (NUBP iron-sulfur cluster assembly factor 2, cytosolic)
- PKP3 (plakophilin 3)
- PLPBP (pyridoxal phosphate binding protein)
- PLS1 (plastin 1)
- PPFIBP1 (PPFIB scaffold protein 1)
- PROS1 (protein S)
- PTPRC (protein tyrosine phosphatase receptor type C)
- RAB3GAP2 (RAB3 GTPase activating non-catalytic protein subunit 2)
- STUM (stum, mechanosensory transduction mediator homolog)
- TAF4 (TATA-box binding protein associated factor 4)
- TCP10L3 (t-complex 10 like 3 (pseudogene))
- TEDC2 (tubulin epsilon and delta complex 2)
- WASHC3 (WASH complex subunit 3)
- XK (X-linked Kx blood group antigen, Kell and VPS13A binding protein)

Down-regulated or lower (61):
- ABHD2 (abhydrolase domain containing 2, acylglycerol lipase)
- ACVR1 (activin A receptor type 1)
- ADM (adrenomedullin)
- AP3D1 (adaptor related protein complex 3 subunit delta 1)
- APOBEC3G (apolipoprotein B mRNA editing enzyme catalytic subunit 3G)
- ARHGAP28 (Rho GTPase activating protein 28)
- ARID5B (AT-rich interaction domain 5B)
- ARL3 (ARF like GTPase 3)
- ATP2A3 (ATPase sarcoplasmic/endoplasmic reticulum Ca2+ transporting 3)
- ATP2C1 (ATPase secretory pathway Ca2+ transporting 1)
- BAHCC1 (BAH domain and coiled-coil containing 1)
- BCR (BCR activator of RhoGEF and GTPase)
- BIRC3 (baculoviral IAP repeat containing 3)
- BLZF1 (basic leucine zipper nuclear factor 1)
- BTD (biotinidase)
- CACNA1I (calcium voltage-gated channel subunit alpha1 I)
- CAPZB (capping actin protein of muscle Z-line subunit beta)
- CARMIL1 (capping protein regulator and myosin 1 linker 1)
- CASP3 (caspase 3)
- CEP135 (centrosomal protein 135)
- CHD7 (chromodomain helicase DNA binding protein 7)
- COA1 (cytochrome c oxidase assembly factor 1)
- COLGALT2 (collagen beta(1-O)galactosyltransferase 2)
- CRYZ (crystallin zeta)
- DDX3X (DEAD-box helicase 3 X-linked)
- DNAH9 (dynein axonemal heavy chain 9)
- DNAI2 (dynein axonemal intermediate chain 2)
- DSP (desmoplakin)
- EIF3M (eukaryotic translation initiation factor 3 subunit M)
- ELK4 (ETS transcription factor ELK4)
- FAM149B1 (family with sequence similarity 149 member B1)
- FGA (fibrinogen alpha chain)
- FOXG1 (forkhead box G1)
- GAPDH (glyceraldehyde-3-phosphate dehydrogenase)
- GET1 (guided entry of tail-anchored proteins factor 1)
- GGA1 (golgi associated, gamma adaptin ear containing, ARF binding protein 1)
- GNPDA1 (glucosamine-6-phosphate deaminase 1)
- GPAA1 (glycosylphosphatidylinositol anchor attachment 1)
- HFE (homeostatic iron regulator)
- HLA-DMA (major histocompatibility complex, class II, DM alpha)
- JMJD6 (jumonji domain containing 6, arginine demethylase and lysine hydroxylase)
- JPT2 (Jupiter microtubule associated homolog 2)
- LINC01565 (long independently transcribed non-coding RNA 1565)
- LYRM1 (LYR motif containing 1)
- MAPKAPK2 (MAPK activated protein kinase 2)
- MYL9 (myosin light chain 9)
- NUS1P3 (NUS1 pseudogene 3)
- NUSAP1 (nucleolar and spindle associated protein 1)
- PCM1 (pericentriolar material 1)
- POLG2 (DNA polymerase gamma 2, accessory subunit)
- RASGRF1 (Ras protein specific guanine nucleotide releasing factor 1)
- RECK (reversion inducing cysteine rich protein with kazal motifs)
- RFX5 (regulatory factor X5)
- SH3BP5 (SH3 domain binding protein 5)
- SMNDC1 (survival motor neuron domain containing 1)
- SOX11 (SRY-box transcription factor 11)
- TOP2A (DNA topoisomerase II alpha)
- USP14 (ubiquitin specific peptidase 14)
- YJU2 (YJU2 splicing factor homolog)
- ZSCAN18 (zinc finger and SCAN domain containing 18)
- ZSCAN2 (zinc finger and SCAN domain containing 2)
